Organism: Homo sapiens
Source: Harmonizome dataset GEO Signatures of Differentially Expressed Genes for Transcription Factor Perturbations
Set type: transcription factor perturbation
Association: gene-transcription factor associations by differential expression of gene following perturbation of transcription factor
Measurement: gene expression by microarray

Increased expression (1638):
SLAIN2 MAP3K1 BACE2 THADA HSF2 OSCP1 FAM135A BTBD8 HP1BP3 RIPOR1 BABAM2 PURB DCAF7 EXOSC3 NT5DC1 GSK3B NFAM1 APOOL KIZ DEPDC1 ZYG11B TNRC6C DSC2 PRR3 RAD23B
GM2A MAPK1 IKBKG NXPE3 DNAJC14 TMEM101 CRIPT RRP36 YAP1 CHCHD7 DCBLD2 AP3M1 MAP3K2 MIB2 ST6GALNAC4 ZDHHC4 SEC61A2 TCTN3 FN1 UBE2F TM7SF3 LOC100506100 RBPJ NR1D2 CYBRD1
PDLIM2 TCF25 BBX LMBR1 PABIR2 LOC440434 MTLN SELENOO LSM6 GTF3C4 OTUD7B RETREG2 C6orf62 PTPRJ GAK TNFRSF10B FAM149B1 DENR BTBD3 CHURC1 ANGEL2 PACS2 ZFYVE1 UPF3A NUP37
FBXO22 PFDN5 TMEM38B PIGT RAB4B FBXO9 LIAT1 ZNF789 CCNI EEF1A2 ZNF275 EGLN1 BTN3A2 ST3GAL6 MRPS16 STK40 ANKRD52 EDRF1 MED8 ARPC5 AFF4 CSMD1 FAM162A METTL21A RASAL2
ABI2 SPRING1 SNX29 AP1M1 AP3D1 AOC2 STARD3NL TRAPPC2 PDS5A STRN4 HMGB3 HAUS6 LZIC CD44 MAP3K3 PRRC2B ZDHHC3 TRIOBP SPPL3 RAP2B PRAG1 RBM8A MAP4K4 CHPT1 LATS2
USE1 ARHGAP35 SOCS7 NAA60 HARS2 STYXL1 BBS9 TOB1 INTS6 TMED7-TICAM2 ARHGAP10 TOR1AIP2 HIPK3 GNGT2 COL11A1 TRAPPC1 ALDH18A1 PHYKPL ITSN2 DPY19L3 TFRC DELE1 HIC2 TSPAN9 DCTN4
HDAC6 NUDT13 COL5A2 TMEM9B NOMO3 HMMR EXOC5 DET1 SOCS5 NFKBIZ TSPAN5 FOSL2 SCP2 SLC35A5 LOC389831 MPHOSPH9 SPMIP4 DCUN1D4 EML4 NOL9 MTDH CUL4B CSNK1G3 GMEB1 SPICE1
STAT1 MMADHC TRAF4 MAGED4 TPM4 BNC2 AAAS TRIM8 TBC1D13 EIF4E2 ROGDI CANT1 SMIM13 GCLM NOA1 TMEM205 DCAF12 PPP1CB TSPYL5 ARMC1 ZDHHC20 YWHAB SUZ12 MIR4453HG KLHDC10
KIAA1549L PAQR5 TTC9C ZBTB18 RBMS2 PSMA5 TPM1 LOC100507670 DPP3 RHBDF2 HUS1 TENT5A MICAL2 JPT1 TBC1D16 EBF3 XPO6 ANKRD40 GANAB NPM1P12 QKI CFL2 SENP2 MTUS1 ZNF540
LRRC58 CAMK2D MAP4 METTL23 BRCC3 SERPINB1 GOLGA2 CCDC117 BBOF1 LNP1 TMEM43 ARRDC4 RPS6 AKR1C2 S100PBP TIMM21 ST13 MMGT1 EFTUD2 PI4KB FUNDC1 TMEM158 MEAK7 NDUFS1 GPAT3
SPTY2D1 DCP2 PLGRKT RNF115 HIF1AN PARD6B ADAMTSL1 SNX5 TTC39A RPL15 NF1 IQSEC2 UBL7 DDAH1 PI4K2A STX2 BCAN KLHL12 SOX4 FTSJ1 SLC44A1 GAN RPAP1 RNF138 ASCC1
PDE4DIP FOXK2 ASPH CSE1L GPM6B UPRT YWHAG SNX6 STMN3 NFKBIB ZFAND3 ADAM19 NEFL MTAP GGA1 GCOM1 TPK1 TMEM230 DENND10 STRN HADHA DHX33 LIN28B SRSF8 HCG18
UBE2G2 TTYH3 AGO2 CHFR LOC100130705 FAM219B DHPS TMEM181 HECTD3 PDRG1 SUMO1 TRMT1L AFG2A PHC1 BBLN DERL1 ORAI2 DCAF6 PDIK1L CAND1 MARCHF8 ARHGAP9 NFATC1 MAP1B PCMTD2
HPS4 NF2 PRRC1 ARFGAP2 LRP4 STX7 PDZD8 DGUOK OBSL1 SESN2 SNHG11 PABPC4 NSL1 PRMT2 AK2 RAB1A LOC100286925 TBL2 PPM1F ACTB BOD1L1 COX5B DRAM2 ASNSD1 ZCCHC10
MTHFD2L KLHL32 NMRK1 PIP4K2C GPANK1 EARS2 HELLS DDX49 ANKRD37 SFXN3 TLCD5 FASTKD2 INKA1 SAP18 VAT1 EIF5A2 BNIP3L DNAI3 GPN3 CBX5 SZRD1 TMEM87A MORN2 TGIF2LY TMEM170A
TSLIG3A SYNJ2BP DNAJC4 DHX32 SWI5 GJB3 LMAN1 SEC23A ANKRD54 TMX1 KRAS HS3ST4 RAP1GAP2 CUL9 ASB6 BCL9L PHLDA1 GID8 PARVG DALRD3 OCRL RMND5A RETREG3 YIPF5 UBXN7
PCYOX1 RPRD2 GORASP2 MRPL23 DAGLB CEP43 ZSWIM7 PLAGL1 AKR1C3 PCDHB6 EID2 SLC41A3 RBM15 MTF1 MCFD2 SPOP MED28 METTL2A NDUFA8 PHLDB2 ABHD14B LSM14B KAT14 G2E3 RALGPS2
PSME3 WWC1 SLC26A2 MSRB2 SLC30A7 PARL RPRD1A DICER1 HTRA2 CYB561A3 TMEM248 LUC7L2 BICD2 TMEM50A SIK2 APLP2 ZNF667 API5 COL3A1 PLEKHA8P1 ARL8A CTNNA1 POMGNT1 ZNF19 WDR6
RPIA LRRC8B SPSB1 PCYOX1L CCDC85A BRK1 ACBD5 DIP2B MKNK2 UCKL1 FLRT3 MRTFA HGS CHMP3 NCS1 NXT2 THTPA RPS9 FKBP14 STAT3 KLHL15 TUBA1A RFFL RABEP1 ZBTB4
ZNF639 PGBD3 MEF2A HENMT1 FAM234A RTL6 SCYL2 AIFM1 MCC PIGU RBMS1 CNTN3 DHRS11 MYO1B RMND1 DPCD LOC100288675 PAFAH2 XYLT1 IL6R PAPOLA OR7E47P RSPRY1 CLIC5 NKIRAS1
IL13RA1 SPATA2 SNX3 LEPR DDX46 ADGRE1 RBMS3 SLC16A2 LINS1 CDADC1 SEPSECS VAMP3 TST ERLIN2 TMEM41B STK24 NSUN5P1 CTNS CCNK VCF2 NTPCR ALG5 HNRNPH3 TMEM203 LINC00537
PAIP1 FANCF CGGBP1 LOC100128653 IL15RA USP36 FADS1 BRAF TMEM167A EIF3K FAF2 SMUG1 SPTLC2 SEMA4B FCMR SLC25A37 IRS1 DENND6A SNX13 UBXN4 AGPAT5 GIT2 ITPRIP PACC1 PRDX2
MALAT1 IFT52 COMMD2 ERO1A PRDM2 MEX3D CES1 XDH TIMM23 ARHGAP39 KBTBD2 ETF1 LOC93622 RPL7L1 MYADM ANTKMT MAST4 LOX RAB11FIP5 KIAA1191 SLC25A44 SGPL1 SNX12 CSNK1A1 EPM2AIP1
ADI1 FAM76A ZNF367 RPS7 CERS5 PRELID3B SLC10A3 AVL9 TNKS2 SPAG9 IDS METTL13 ELAPOR2 NEK7 WDR20 PARD3 NDN AGPAT1 HOXA10 TMUB2 MAP3K7 LYPLA2 TMEM135 TUSC3 PSMD10
CERK PTBP3 NACC2 PREPL ATPSCKMT DDX20 SEC24A OBI1 KPNB1 LOC100093631 ADAMTS3 WDR55 KHDRBS3 WDR19 MRPL45 CAPRIN1 HAPSTR1 WDR48 NORAD CRY1 EIF4G2 KIF1B ORMDL3 LOC100505592 FUCA2
DPM2 SRD5A1 ENO4 UBE2QL1 ZFP1 KLC1 WDR13 ZBTB47 SYDE1 CDK12 PXDN YIPF2 BEX5 COA5 KPNA4 C1RL TMLHE TCP11 TMEM231 FXR1 MRPS9 KIAA2013 SH2D5 DDX52 NAA30
LOC285835 THUMPD1 LNPK TMEM45A HOMER3 DLC1 KBTBD4 UNKL MRPS18B MED21 GTF3C2 CARHSP1 SNRNP35 CANX AK3 HSPA14 TMEM120A DOCK1 HACD2 NARS2 ZBTB3 RPL23AP82 PDE7A MLX SUGCT
ZCCHC17 COQ4 DKK3 TMEM9 LARGE1 SNORA14B PTHLH RHOBTB1 PTK7 PCGF5 IRAK2 AGO1 OXSM MICOS13 AGPS IFFO2 SMC3 SELENOT PCBP2 FBXO10 MGRN1 SRGAP2C CELF1 ELOA CCDC6
GDAP1 TMX3 MIB1 PPP2R3C PLPBP LARP6 UBE3B TMEM219 WIPF2 FLVCR1 GNPTG VEGFC TBC1D20 HSPB3 TLNRD1 XKR8 COL22A1 VPS28 SARNP CCNE2 MFAP3L DNTTIP1 STAG3L4 GPRASP2 ANKRD27
PLEKHA3 ZDHHC2 UTRN DRAM1 ZNF618 COPS8 DEF8 RGS9 FAM114A2 JUND ZNF592 COG4 ZFTRAF1 SEPTIN10 OSGIN1 DAW1 UMPS CISD1 FAN1 CCND2 SNX24 LSM14A SQSTM1 PNN RBIS
KCNMA1 PGGHG TEX19 SLC35E1 OTUB1 ZDHHC9 CNBD2 RPS16 MEX3A EYA3 FKBPL SPG21 YRDC BCL7C PEX12 NUDT16 ATPAF1 GOLPH3L UHMK1 MORN4 POP4 DNASE1 CYS1 TP53INP1 KLHL2
PXK ARHGAP5 CPSF2 PDPR UBE2D4 LCOR TMEM168 FNDC3B MORF4L1 C9orf40 UBC ACVR1B MYDGF C18ORF21 PHF12 VPS35 PEF1 SMIM7 NDRG3 RXYLT1 MESD FAM120B COA7 PEX39 LINC00339
SIRT7 RASEF HIVEP2 SERINC5 LIFR PVT1 SP4 WIZ NDUFA2 ASAP1 MON1B BCCIP RHBDD2 CCPG1 DUSP7 ID4 URM1 UGP2 PPIC TMEM64 SCLY CDC23 LRP6 XRN1 DAAM1
CNOT9 TCF3 PPP2R3A SERPINH1 PRORSD1P PTER RWDD2B ELK3 CSRNP2 NEK6 PSMB5 RAP2C CMTM7 SLC66A3 MRS2 EIF2A RNF34 PDP1 BCAT1 EHD3 ZFP90 GMPR2 NUDT9 HMGB1 ATR
CENPF DCTD TLE1 MLXIP PECAM1 SUZ12P1 GNB4 NMRAL2P DKK1 BROX MINK1 ARHGDIA ANKRD13A SCARF2 ATXN7L3 CSDE1 RPH3AL BTN3A3 HEG1 STYX MTR POLR3H MED20 KLF11 PGAP2
CHMP4B HYAL3 TSLIG2 DSG1 DCTN5 ICE2 ZNF766 BDH2 FOXO3 RSBN1 BRAP MRPL30 DPM3 CCDC51 SETD7 SRBD1 ELOVL6 CREM OR7E35P PAK2 ZDHHC5 VANGL2 NUCKS1 MR1 RBFOX3
COX7C PCYT1A AP1G1 OSBP2 PHF6 SYAP1 SLC6A10P BECN1 GOSR2 KPNA6 VPS41 PPP6C MICOS10 ASB1 CRTAP SYNCRIP COL8A1 ZBED8L KPNA3 NENF MDH2 ANKRD13C-DT ESYT2 JAK3 MEF2D
VXN MROH1 NIPA1 NSMCE2 BAG6 MGA RDX GID4 NPRL3 F2RL1 CEP63 LOC100996579 PATL1 PCGF3 ARID3B CNDP2 NR1D1 MAPK14 VIPAS39 TRABD2B THUMPD3 MFHAS1 FAM53C ATRIP GLRX5
PPP1R7 STOML1 DHX29 BTG4 HOXC13 SSBP4 GTPBP1 DUSP18 SPNS1 CDC42 ERC1 MIMS2 ZBTB37 PCNX1 BICDL2 DGCR12 MACROH2A1 CDH10 KLHL5 RELL1 ZFP62 NCSTN CDK6 MPC2 LRRFIP1
ERAP1 SLC45A3 BMP2K NEMP2 SPCS1 HNRNPC DUSP22 NPL TBL1XR1 ANTXR1 FBXL2 CD47 APBA2 BBS1 NUP43 TPM3 NAP1L1 ALKBH7 AKIRIN2 ADAP1 NDC1 ZZZ3 MRPL20 CDC27 CSNK1E
FAM168B SMTN DNAJC13 SOS2 C22orf46P GOLT1B RBFOX2 COX15 CDK11A CES2 SERTAD3 IRGQ SNRK ANXA2 SH3GLB1 CLEC16A UCHL3 RBL1 CYP2D6 CDC14B PDCD1LG2 POLR3G TOB2 GPATCH4 SGMS1
RCOR1 ULK3 DPYSL4 TIGD2 TTL NAP1L5 YIPF3 GRHL1 GRP NMNAT2 PCDHA1 HNRNPA2B1 PRKD3 CYFIP1 COPZ1 AQP3 SLC9B2 MKKS PLXNA2 NALF1 GNGT1 IFNAR1 TSTD2 ASXL1 RPP40
RPP25L CREB3L2 UBQLN4 ZFAND6 SLC6A8 ZSCAN21 ATP5F1D TEF PCNP H4C15 VPS37C PGM2L1 SLC2A11 FRAT2 POLE2 TRAM1 QSOX2 SCML1 TASOR VDAC1 FIBCD1 CEP170B SPP1 MAN2A1 EMC4
FICD COMT CDKN2AIP CDC5L NUP35 TRIB3 ARLN ARL13B FHIP1B CDK16 HMG20B PDXK AGBL5 DNAAF4 NOC3L LEF1 SHISA9 SLC49A4 ATRN CRKL MAGEA2B ZBTB44 TMEM138 STMN4 MRPL46
BAIAP2 CCNY AKT2 LDHC MAX ZNF140 SLC31A1 RNF181 NUFIP2 CFAP300 NUDCD2 COQ3 PDIA6 NCEH1 THG1L EXOC2 ESCO2 KCTD13 GTF3C1 KRT10 KLHDC3 SLC39A11 CIAO2A BTF3L4 NPLOC4
HOTAIRM1 COQ10B PELI1 MAP1LC3B SMURF1 FSTL1 RANGAP1 CLASP1 THEMIS2 FTH1P5 NDFIP1 CDK19 NIN PAPLN MRPL36 APTX ITK SH3BGRL2 ABCB8 VASN PURG ITFG1 JKAMP GRPEL1 EMC3
MAGEA6 SMIM20 CHEK1 PTPN11 ZBTB10 ROPN1L RHOQ LTN1 LCORL MYO5B ATG4C WNT5B R3HCC1 RFTN1 CCDC43 XPR1 KCTD2 L3HYPDH OAZ1 ZNF395 PDSS2 SECISBP2L SLC26A11 EPHA4 UBA5
AUP1 ADAM10 ZNRF2 XRN2 CBFA2T2 ALKBH3 ARF1 CEP41 FGFR1 CLDN1 MAP3K8 TULP4 NRXN3 NOP53 RAB9A ZNF503 CRLS1 RBBP8 KLHL9 CRACR2B ADAM1A TNIP2 ZNF587 EIF5 SLIRP-OT1
HIBCH TRMT2B RCOR3 FTL KBTBD6 MFF CAMSAP1 SEC61A1 RNASEH2C PLD1 CA13 STAT2 STUB1 MRPL39 CD320 MATR3 C18orf32 LOC100131262 ZNF37BP LRRC59 NOLC1 ETV3 PCDHB3 RPUSD4 HLA-C
MTCH2 GCNT2 DSEL ADAT1 AMMECR1 FUT9 STIP1 TRPV2 CD164 UXS1 RBM10 ABRACL SUMO4 RANBP10 LDLRAD3 LOC100506082 ELMO2 TANC1 PAK4 ATP5MGL ZNF33B SULT1A4 RAPGEF1 TRIM4 LOC100506314
RHEB GALNS SWAP70 LMBRD1 CMTM6 SMCHD1 NUP58 NONO ZCCHC9 MRPL19 PRKRIP1 KLHDC8B ZNF512 PDGFC SPATA6 WLS FAM78B GSKIP DENND5A MUM1 SEMA4C RUNX1 CCDC28A RPL13 RRAGD
TBCB MAGEA1 MPRIP CLOCK NTAN1 MOB1A AP5M1 UCMA SH3RF1 MRPS24 FBXW4 ANKHD1-EIF4EBP3 TENT4B ATG3 TRIM22 FOXN3 AP1S2 DCAF5 WDR35 DDOST OSTM1 LYPLAL1 PAXIP1 MRPS25 CHRAC1
ATP6V1C2 BRCA2 PI4KAP1 B9D1 PFDN4 GABRB3 EDN1 MACIR PTGR3 ADAM17 LY6G6C GGCX THAP10 UBE2H DHDDS MGME1 FAM174A TBC1D8 ATP11A TBC1D14 DISP2 NFYB QRICH1 LRP8 LAMB3
PPM1A SH3RF2 PLAUR RAB3B ZNF703 TM2D2 DMKN ISY1 PMS2P3 MARCHF5 GINS3 GPATCH1 KYAT3 EI24 LMBRD2 RIPK2 ATP13A1 RPP14 MBTD1 KLF3 KRTAP4-7 CEP97 MTMR4 USP12 DENND5B
TM9SF1 CYFIP2 KIDINS220 ATP8B2 SIKE1 ZNF12 ATP10D STON1 AMPH LRRC49 ZNF700 CAVIN2 ARL14 URB1-DT DCAF4 TOMM5 SERTAD1 SLC30A6 TMEM126B MRC2 NUDT5 NKIRAS2 VKORC1L1 EXOC6 CFAP58
MCRIP1 FAM219A MIA3 GEMIN6 STK36 MAPK8IP1 DNAJC1 LOC90834 HECTD1 HIGD1A PARP14 BACC1 THAP5 IFT80 RFC1 MB21D2 PRSS35 HOXA1 ZCCHC2 RPL26L1 DNAL1 UBE2D1 RDH10 CA5BP1 LRIG3
ADAMTSL3 QNG1 WDHD1 MSH5 ATP6V0A2 TUBD1 CRELD2 NFU1 SCNM1 TGFBR3 HEATR3 PEBP1 DIABLO TGIF2 R3HDM4 ATXN1 MIS12 RPL39 RECK NT5DC2 SH3GLB2 ATAD3B GNPDA2 CYSTM1 RPAP2
HOXD8 FAM177A1 FBXO33 VCF1 FGF1 ATP2C1 KLF16 PIGP MAPK7 ATE1 BOLA1 SPATA7 NECAP2 OVOS2P FBXW9 RNF141 FANK1 DNAJC6 ATF7 ALG10 BMP2 MAP3K13 TRIM23 CMC4 DCBLD1
TAB2 PET117 RPS26 BIN1 BTG3 DCUN1D3 MAN1A1 FIGNL1 TADA3 PCDH18 MRPS6 SAMD4A PHLDA3 SEC11C ABCC10 SUV39H2 WARS2 SKIC8 MEIS1 ZNF678 SHLD1 PSG5 DHX57 CDC73 AASDH
UBR2 MBOAT2 DCAF1 ELAC1 TSR3 KLF7 FERMT2 LGALSL INO80B SLC38A7 MEX3B ITPR1-DT RFC3 EMP2 LOC644656 AKT3 ARPC2 AGFG1 PLEKHH1 STT3B B2M CMTM8 EHD1 ZNF770 LPCAT4
XPO4 PSIP1 EIF1 RGMB ZMAT3 TMEM184C DYNLL2 PUS10 C1orf54 INPP4A CABYR BTBD10 EPB41L4A-AS1 HAUS2 ELMOD2 ZDHHC16 CCM2 HNRNPH1 SERBP1 CERS6 LOC541472 TEPSIN CNEP1R1 ARL10 EIF3B
BMP1 AMMECR1L VMA12 SLC25A39 MCMBP UFC1 ANKRA2 NECAP1 PCDHB5 C3orf18 SLC13A4 DAZAP2 SOAT1 RPS10-NUDT3 GLTP TRMT13 PABIR1 DIAPH1 BCL2L11 RFX7 ZNF326 MMAB KIF9 C19orf48P SENP3
RPL36AP52 TMEM40 GRB2 IBTK DMAP1 KCNA1 ARL6 F2RL2 GPR3 APOO JAM3 KCNQ5 BLOC1S6 TAF9B PGCKA1 MFGE8 MRPS27 CCDC93 CASP10 RIF1 GOPC DCAF15 PIGV RAB2B RAB22A
ZNF706 SEMA4F TCEA3 PATZ1 TFPT PEX26 BCL11A TBC1D9B CSNK1D STX12 HACD3 ZBED2 CHD2 RNF185 ARL6IP6 CLU DTD1 TTC9B DENND1B SDHAF2 SNRNP27 TEAD2 BCL2L1 UQCRC2 RPL3
RMDN1 AZI2 ENSA ESS2 ANKRD13B ATP5MG KLC2 SERTAD4 USP48 NAA15 CYP39A1 QSER1 EML6 ABHD3 ABRAXAS2 PIGS RNF10 RAB11A PCDH7 ZSCAN9 MSANTD4 RNF114 ATP5PD PLA2G15 SAA2
THAP9-AS1 RPP38 LCLAT1 JAG1 FMNL2 PIM3 CALB2 PRPF4 IGF1R ADGRD1 MAVS PHACTR3 OARD1

Gene list: rnf2_20805357_u2os_osteosarcoma_lof_human_gpl570_gse23035
Study: GSE23035
Link: http://www.ncbi.nlm.nih.gov/geo/query/acc.cgi?acc=GSE23035
